Organism: Homo sapiens
Source: Enrichr library LINCS L1000 Chem Pert
Set type: genes differentially expressed after treatment with a drug or compound
Resource: https://clue.io/

Up-regulated or higher (68):
TPSB2, IKZF1, HMGA2, FAM8A1, GLRX, PRSS2, OBSL1, ATP9A, PTPRN2, FOXO4, SST, SLC35E2B, STX1A, DEPP1, DUSP22, LDB2, MICAL2, PRNP, ARID5B, MN1, MAGED1, EPAS1, CHST15, LDLR, LY96,
PAN2, TRIB2, ETS2, RPS6KA2, ENC1, GNAI1, FABP4, BCL11B, P4HTM, ATXN1, CSGALNACT1, IFITM2, MIR22HG, PLPP3, SELENOP, GRN, PRG2, CITED2, PDE2A, MCUR1, NRN1, SFTPA2, GPX3, CLC, IVNS1ABP,
MINDY1, IGHM, DAPK1, CDK5RAP3, DNAJB2, DDX17, CEMIP, SFTPC, NTS, SOX4, RGS4, TLR4, IFITM1, IGFBP2, ITGBL1, USP7, TPSAB1, GPC4

Down-regulated or lower (69):
ALDH1A1, ALDH1A2, ANP32E, ASF1B, ATAD2, ATF5, BIRC3, BNIP3, CA12, CCNA2, CCNE2, CDC25A, CDC6, CENPU, CHPT1, CSE1L, CXCL5, CXCL8, DDIT4, DLD, DTL, EMP3, EZH2, FANCI, FEN1,
FOXM1, GATM, GINS1, GINS2, HELLS, HSPA4L, IMPA2, LAMA3, LDHB, LMNB1, MCM4, MELK, MUC1, MYBL2, NCAPG2, NEK2, NPM1, NR2F6, PAICS, PBK, PI3, PPIF, PRC1, RAD23B, RAD51AP1,
RFC3, RRM1, RRM2, S100A8, SERPINA5, SFRP4, SLC25A13, SLC47A1, SNRPD1, SNRPE, SORD, SRSF6, TIMELESS, TMEM97, TNNC1, TRIM14, TUBG1, TYMS, ZWINT

Gene list: LJP005 HS578T 24H-BYL719-10
